Gene list: Bicalutamide_NCI-H596
Species: Homo sapiens
Database: Harmonizome dataset Tahoe Therapeutics Tahoe 100M Perturbation Atlas
Description: Bicalutamide perturbation in NCI-H596 cell line (Tahoe Therapeutics)
Set type: drug perturbation
Association: gene-drug perturbation associations by differential expression of gene following drug perturbation
Measurement: gene expression by RNA-seq

Increased expression (95):
PDE4D NALF1 CDH11 FN1 DST LSAMP AKAP12 SERPINE1 PLCB1 ASH1L PITPNC1 EFNA5 RERE ADAMTS6 NCOA3 PTPRM JMJD1C CDH13 AKT3 MLLT3 PLEKHA5 RORA TXNIP RUNX1 AUTS2
GBE1 DSPP EGFR DTNA BPTF DPYD ELL2 CARD16 PSD3 LIMCH1 GDA IGF2 ARIH1 RNF213 ZC3HAV1 SND1 PABPC1 ITGAV ERRFI1 ESYT2 SPAG9 EXOC6B FBXL20 MEF2A NAV2
ASPH DYNC1H1 ANKRD12 RASSF8 TAS2R14 GAPDH PTPRG VIM BCLAF1 DOCK5 DCBLD2 HSPD1 P4HA1 BASP1 TRIO SLC38A2 MYO1E NDRG1 EEF1A1 PDE10A NPAS2 ITGB1 KIAA1217 KMT2C ANKHD1
BTAF1 RALGAPA2 GNAS BRIP1 MYO10 HUWE1 NRIP1 LDHA FAM13A SETD5 ERC2 IGF2BP2 HERC4 MED13L LUC7L3 MSI2 H3-3B NIPBL ZFAND3 EXT1

Decreased expression (100):
- EEF2 (eukaryotic translation elongation factor 2)
- RBPJ (recombination signal binding protein for immunoglobulin kappa J region)
- PHLDB2 (pleckstrin homology like domain family B member 2)
- NAP1L1 (nucleosome assembly protein 1 like 1)
- TBC1D5 (TBC1 domain family member 5)
- ARID2 (AT-rich interaction domain 2)
- MYCBP2 (MYC binding protein 2)
- MACF1 (microtubule actin crosslinking factor 1)
- CDK19 (cyclin dependent kinase 19)
- VCL (vinculin)
- ZBTB20 (zinc finger and BTB domain containing 20)
- RSF1 (remodeling and spacing factor 1)
- RB1CC1 (RB1 inducible coiled-coil 1)
- HSP90B1 (heat shock protein 90 beta family member 1)
- MYOF (myoferlin)
- TBC1D8 (TBC1 domain family member 8)
- ROBO2 (roundabout guidance receptor 2)
- ANXA2 (annexin A2)
- YWHAZ (tyrosine 3-monooxygenase/tryptophan 5-monooxygenase activation protein zeta)
- PKM (pyruvate kinase M1/2)
- CALU (calumenin)
- ACTG1 (actin gamma 1)
- GMDS (GDP-mannose 4,6-dehydratase)
- ALCAM (activated leukocyte cell adhesion molecule)
- RPS8 (ribosomal protein S8)
- SEC31A (SEC31 homolog A, COPII component)
- GARS1 (glycyl-tRNA synthetase 1)
- P4HB (prolyl 4-hydroxylase subunit beta)
- RPS6 (ribosomal protein S6)
- SLTM (SAFB like transcription modulator)
- OGA (O-GlcNAcase)
- HSP90AA1 (heat shock protein 90 alpha family class A member 1)
- DOCK4 (dedicator of cytokinesis 4)
- ENO1 (enolase 1)
- FLNB (filamin B)
- HNRNPA2B1 (heterogeneous nuclear ribonucleoprotein A2/B1)
- RBM39 (RNA binding motif protein 39)
- MMAB (metabolism of cobalamin associated B)
- RPL15 (ribosomal protein L15)
- PIBF1 (progesterone immunomodulatory binding factor 1)
- HSPA5 (heat shock protein family A (Hsp70) member 5)
- GOLGA4 (golgin A4)
- MBNL2 (muscleblind like splicing regulator 2)
- LAMA4 (laminin subunit alpha 4)
- ITCH (itchy E3 ubiquitin protein ligase)
- CLTC (clathrin heavy chain)
- HNRNPC (heterogeneous nuclear ribonucleoprotein C)
- LMAN1 (lectin, mannose binding 1)
- JARID2 (jumonji and AT-rich interaction domain containing 2)
- RTN4 (reticulon 4)
- IMMP2L (inner mitochondrial membrane peptidase subunit 2)
- RAB7A (RAB7A, member RAS oncogene family)
- AKAP9 (A-kinase anchoring protein 9)
- GFPT1 (glutamine--fructose-6-phosphate transaminase 1)
- NPM1 (nucleophosmin 1)
- UBR5 (ubiquitin protein ligase E3 component n-recognin 5)
- SMYD3 (SET and MYND domain containing 3)
- ZMYND8 (zinc finger MYND-type containing 8)
- EIF1 (eukaryotic translation initiation factor 1)
- PDE8A (phosphodiesterase 8A)
- AFF4 (ALF transcription elongation factor 4)
- ARB2A (ARB2 cotranscriptional regulator A)
- ERO1A (endoplasmic reticulum oxidoreductase 1 alpha)
- CXCL8 (C-X-C motif chemokine ligand 8)
- RICTOR (RPTOR independent companion of MTOR complex 2)
- SLC5A3 (solute carrier family 5 member 3)
- HSP90AB1 (heat shock protein 90 alpha family class B member 1)
- PGK1 (phosphoglycerate kinase 1)
- GPC6 (glypican 6)
- FOXP1 (forkhead box P1)
- FNDC3B (fibronectin type III domain containing 3B)
- CD2AP (CD2 associated protein)
- AGAP1 (ArfGAP with GTPase domain, ankyrin repeat and PH domain 1)
- ZSWIM6 (zinc finger SWIM-type containing 6)
- PHLDA1 (pleckstrin homology like domain family A member 1)
- PDLIM5 (PDZ and LIM domain 5)
- ZNF292 (zinc finger protein 292)
- NF1 (neurofibromin 1)
- MYH9 (myosin heavy chain 9)
- TPT1 (tumor protein, translationally-controlled 1)
- BIRC6 (baculoviral IAP repeat containing 6)
- KDM6A (lysine demethylase 6A)
- IQGAP1 (IQ motif containing GTPase activating protein 1)
- AKAP13 (A-kinase anchoring protein 13)
- ASAP1 (ArfGAP with SH3 domain, ankyrin repeat and PH domain 1)
- KMT2E (lysine methyltransferase 2E (inactive))
- NFAT5 (nuclear factor of activated T cells 5)
- TXNRD1 (thioredoxin reductase 1)
- ARID4B (AT-rich interaction domain 4B)
- IGFBP3 (insulin like growth factor binding protein 3)
- DSCAM (DS cell adhesion molecule)
- FNIP1 (folliculin interacting protein 1)
- ANKRD11 (ankyrin repeat domain 11)
- FNDC3A (fibronectin type III domain containing 3A)
- NKD1 (NKD inhibitor of Wnt signaling pathway 1)
- NAMPT (nicotinamide phosphoribosyltransferase)
- VMP1 (vacuole membrane protein 1)
- FTL (ferritin light chain)
- LRRFIP1 (LRR binding FLII interacting protein 1)
- GOLGB1 (golgin B1)
